BA-79-ZR48_10uM
Homo sapiens, Harmonizome dataset NIBR DRUG-seq U2OS MoA Box Gene Expression Profiles

Dose=10uM, Caffeic Acid, 5-Lipoxygenase Inhibitors;HIV Integrase Inhibitors;Antioxidants targeting ALOX5 (Novartis, 689043)

Link: https://pubchem.ncbi.nlm.nih.gov/compound/689043
Set type: drug perturbation
Association: gene-drug perturbation associations by differential expression of gene following drug perturbation
Measurement: gene expression by RNA-seq

Decreased expression (1):
- SLAIN2 (SLAIN family member 2)
